# Myc-Mediated Sdha Acetylation Triggers GSE141227 1

Organism: Homo sapiens
Source: Enrichr library RNAseq Automatic GEO Signatures Human
Set type: genes differentially expressed between conditions of a GEO RNA-seq study

Up-regulated or higher (250):
ALYREF, ANAPC15, ARHGAP11A, ASF1B, ATAD2, AURKA, AURKB, BANF1, BMS1, BUB1, C4orf46, C8orf33, CCNB2, CCNF, CDC45, CDC7, CDCA2, CDCA3, CDCA4, CDCA5, CDCA8, CDK1, CDKN3, CDT1, CENPM,
CENPO, CENPS, CENPU, CFAP157, CHAF1A, CHCHD3, CHEK1, CIT, CLIC2, CYB5D1, DAZAP1, DDIAS, DDX11, DDX39A, DDX51, DEPDC1, DEPDC1B, DHRS11, DHX37, DLGAP5, DNAJC9, DOHH, DOLPP1, DSCC1, DTL,
DTYMK, DUS3L, E2F1, E2F7, E2F8, EIF3CL, EML5, ESPL1, FANCA, FANCD2, FANCG, FANCI, FDXACB1, FEN1, FIGNL1, FLAD1, FOXRED1, FPGS, GATB, GCDH, GINS1, GINS3, GINS4, GLOD4, GNL3L,
GPRIN1, GRPEL2, GTSE1, H2AC12, H2AC14, H2AC16, H2AX, HASPIN, HAUS8, HEATR1, HELLS, HJURP, HMBS, HMGB2, HMGB3, HROB, HSPA14, HSPBP1, INCENP, ISOC2, JMJD8, JPT2, KIF11, KIF15, KIF18B,
KIF20A, KIF22, KIF2C, KIF4A, KIF9, KPNA2, LARS2, LIG1, LMNB1, LMNB2, LRR1, MAGOHB, MCM2, MCM3, MCM6, MCM7, MCMBP, METTL1, METTL16, MRPL27, MRPS18B, MRPS28, MSH2, MTFR2, MTHFD1,
MYADML2, MYG1, NCAPG, NCAPG2, NCAPH, NDUFB7, NET1, NIP7, NOC4L, NOL12, NOL9, NPHP4, NR2F2, NUDT1, NUFIP1, NUP85, NUP93, NUSAP1, ORC1, ORC5, PBK, PCNA, PCYT2, PDF, PEDS1-UBE2V1,
PGP, PHF19, PKMYT1, PLTP, PMM2, POC1A, POLA1, POLA2, POLE, POLE2, POLQ, PPIL1, PRR11, PSMC3, QTRT2, RACGAP1, RAD51, RAD54L, RASA4B, RBM14, RBM19, RCCD1, RECQL4, RFC2, RFC4,
RFC5, RFWD3, RHOXF1P2, RNASEH1, RNASEH2A, RP11-229P13.27, RP11-673C5.1, RPUSD2, RPUSD4, RRM1, RRM2, RRP15, RTEL1, RUMY3, RUMY4, SAAL1, SACK1D, SENP3-EIF4A1, SETD1A, SFXN2, SIVA1, SKA1, SLC25A19, SLC5A6, SLC7A5P1,
SLC7A5P2, SMPD4, SNRNP40, SNRPG, SPAG5, SPC24, STMN1, SUPT16H, SUV39H1, TACC3, TBL3, THAP7, TIGD5, TIMELESS, TIPIN, TK1, TMEM143, TMEM160, TMEM201, TNFRSF8, TOE1, TOP2A, TPX2, TRAIP, TRMT1,
TROAP, TTC4, TTF2, TUBA1B, TUBA1C, TUBB, TUBB4B, TYMS, UBE2C, UHRF1, UTP15, WBP11, WDHD1, WDR62, WDR90, WRAP53, XPO4, YEATS4, YWHAH, ZBTB9, ZNF367, ZNF689, ZNRD2, ZWILCH, ZWINT

Down-regulated or lower (250):
AAK1 ABCA7 ABTB1 AC243687.1 ADAMTS6 ADGRB2 AHNAK2 AHSA2P AICDA AK1 ALPK1 ANKRD44 ANTXR2 AP000769.1 APOL1 APOL6 ARAP2 ARHGAP25 ARHGAP31 ASB2 ASH2LP1 ATM BCAN BLOC1S5-TXNDC5 BLTP1
BNIP3P41 CABP4 CACNA1E CALCOCO1 CAPN14 CARD8 CARINH CASP4 CCR7 CD274 CD72 CERK CFLAR CHMP5 CLK1 CNR1 CPEB4 CREBRF CSGALNACT1 CTD-3088G3.4 CYTH4 DAPK2 DAZL DHX58 DNAJB2
DNAJC5B DNASE1 DTNB DTX3L DUSP5 EHD3 EIF2AK2 EIF5AL1 EIF5AP2 EPSTI1 ERAP2 FBXO39 FCGR2A FCGR2C FCRL1 FCRL2 FCRL3 FCRL4 FCRL5 FIG4 FLT1 FMN1 FNDC5 GBP3 GCA
GIMAP8 GIPR GNG2 GOLGB1 GORASP1 GPR55 GRAMD1C GRAPL GSDMB GSN GSTM2 H1-0 H2BC5 H3C6 H4C8 HIPK2 HSPA6 HSPA7 IDUA IFIH1 IFIT2 IFIT3 IGHA1 IGHA2 IGHG3
IGHV4-34 IGLV1-40 IGLV1-44 IL10RA INPP1 ITGAX KLF8 KRCC1 KYNU L1CAM LILRB1 LILRB2 LIPC LMBRD1 MGAT4A MMEL1 MOB3C MOXD1 MPEG1 MR1 MTSS1 MYOF N4BP2L2 NABP1 NATD1
NCF2 NES NFAT5 NIPAL2 NOTCH2 NPIPB11 OAS1 OAS2 OPRL1 OPTN ORAI3 PAQR7 PARP14 PARP9 PCMTD1 PDE1B PECAM1 PHF21A PLAAT4 PLCB2 PLCXD2 PLEKHM1P1 PNPLA8 POLD4 PPM1N
PPP2R5B PRKCB PTAFR PTGS1 PTPRB RAB43 RAB8B RABGAP1L RALGPS1 RAPGEF3 RASSF4 RBMS3 RFFL RICTOR RIGI RIN3 RP11-383G6.4 RP11-466C23.5 RP11-477J21.2 RRAS RSRP1 SAMD9 SAT1 SATB1 SCARF2
SCML4 SECISBP2L SEMA4A SENP7 SESN3 SHFL SIDT1 SKIL SLAMF7 SLC44A5 SLC67A1 SMTNL1 SNN SNX18 SNX29P2 SP100 SP140L STAT1 STAT2 STX7 SYNPO TANK TBC1D27P TBC1D3L TBC1D9
TCIRG1 TCP11L2 TDRD7 TFEC THEMIS2 TJP3 TLR6 TMC6 TMEM140 TMEM156 TMEM37 TMEM71 TMPRSS13 TNFSF10 TNS3 TP53INP1 TRANK1 TRIM22 TRIM5 TRIM69 TSC22D3 TTLL3 TTN TUBG2 TXNIP
UBE2H UBE2L6 UBQLNL UPB1 VNN2 VPREB3 VPS13C VSIR WASHC4 WHRN XAF1 XRN1 XXBAC-BPG181B23.6 YPEL1 YPEL3 YPEL5 ZDBF2 ZDHHC21 ZNF117 ZNF224 ZNF226 ZNF711 ZNF83 ZNF92 ZSCAN30

Study: GSE141227
